LIPF
Homo sapiens, Harmonizome dataset LINCS L1000 CMAP CRISPR Knockout Consensus Signatures

lipase, gastric. This gene encodes gastric lipase, an enzyme involved in the digestion of dietary triglycerides in the gastrointestinal tract, and responsible for 30% of fat digestion processes occurring in human. It is secreted by gastric chief cells in the fundic mucosa of the stomach, and it hydrolyzes the ester bonds of triglycerides under acidic pH conditions. The gene is a member of a conserved gene family of lipases that play distinct roles in neutral lipid metabolism. Several transcript variants encoding different isoforms have been found for this gene. [provided by RefSeq, Nov 2010] (NCBI Entrez Gene Database, 8513)

Link: https://ncbi.nlm.nih.gov/gene/8513
Set type: gene perturbation
Association: gene-gene associations by differential expression of gene A following perturbation of gene B
Measurement: gene expression by L1000 assay

Increased expression (250):
DNAJA3, SSBP2, RPA3, VCAM1, CHAC1, CLU, BMP4, CFB, PTGS2, CHI3L1, HTRA1, CP, CPB1, RNASE1, SNAP25, PRKAR2B, PENK, ENPP4, ALOX5, ABCC4, NMU, COMP, EVI2A, NRGN, FRZB,
THY1, FGFR3, CHN1, HOXD1, CLGN, COXFA4, AQP9, GREM1, EPHA4, THBS1, NPY, GRB7, FST, TXNDC9, NNMT, SC5D, RNF5, SYBU, NTS, TMSB15A, COL11A1, LSM5, EIF1AY, CDH6, SELENBP1,
SKP1, SAMSN1, IL1R1, CYP1B1, GPR37, GCA, P4HA1, SLBP, PLEKHF2, SERPINE2, LPAR1, CNN3, SERPINI1, KCNS3, PCSK6, GGH, BCAT2, HSD11B1, LRRC17, ADAM9, NPY1R, NPM3, ALCAM, CCP110, CLC,
ZCCHC10, RGS4, CYB5A, C1orf54, CD40, AQP1, PSPH, IDO1, GMPR, MSMO1, NSL1, CD9, CNIH1, MAD2L1, FTH1, CYBRD1, KDM5D, MYBL1, CDH11, C1D, METTL5, SAP30, TMEM14B, CRIP2, NAT1,
PRPS2, BIRC3, RAPGEF5, RRAGA, CEP15, ADO, IFT25, ZBTB18, HMGCS1, FCGR2B, CD69, HAUS3, FASTKD3, PECR, APOBEC3G, AIMP1, GLUL, RGL1, CDKN3, NINJ2, GUCY1B1, CLEC7A, NIBAN1, ELOVL5, COL10A1,
PF4, SYT1, BGN, LSM6, CR2, DCK, MAT2A, STAB1, TSPAN13, MEA1, SV2B, EFEMP1, PDCD10, HILPDA, GNG10, INHBB, MICAL2, GJA1, TMEM106B, NEFH, TNFAIP6, PHF20, ADD3, EEF1E1, PAN2,
POLE2, HK2, TMEM165, TMED7, SNAP23, ARNT2, PDGFC, LOX, ELN, CDKN2C, MED28, TDP2, AKR7A2, CBX3, HPRT1, PID1, NHS, PHTF2, SLC30A1, ARMCX6, CEMIP, CD300A, CYP51A1, ACTL6A, NUSAP1,
LYPD1, LST1, ASF1A, C1orf174, AP3S1, ADIRF, SRD5A1, SELENOF, ATF1, RTN1, SAR1B, PRKCI, LYPLA1, CETN2, AHR, MAGOHB, H1-2, CYRIB, METTL18, FPGT, CTBS, COMMD8, SOX9, NDUFB6, ITGAV,
C6orf62, TPSAB1, PLAAT4, ASNS, SLC34A2, SIKE1, ENPP1, PHLDA1, SEPTIN10, ZNF395, HMGN4, MAP1A, BANK1, CTNNAL1, HAT1, DOCK4, CSF2RB, LMO2, CD46, IFI30, RCN2, SKP2, KAZN, MGAT2, GCAT,
ZFP36L1, MAT2B, SPTSSA, EIF2AK2, GNMT, STK38L, LRRC15, HMGN3, TIMM22, PPP1R3C, TSPAN8, TGFB1, CD1B, CD1E, GOLPH3L, PTPRC, SPP1, LAPTM4B, MMP9, HMGN5, UAP1, SPAG16, IGFBP2, SLC38A6, HINT1

Decreased expression (249):
TFF1 SFRP1 AKR1B10 KRT14 LY6D S100A7 XPO7 MGLL CLTB SPRR1B MLXIP SERPINB5 RHCG KRT6A KLF6 IL32 SPRR2B ALDH1A1 FERMT1 SPRR1A SRPX TACC2 KLF4 KRT16 SPRR3
EEF1A2 TLR4 TBX3 KLK10 SETBP1 XIC PI3 ISG20 KRT6B CUX1 DES KRT15 SERPINB4 PEG3 FHL1 LAMC2 PHYH HSPB8 FGFBP1 MVP COL15A1 PDZK1IP1 WASHC4 FABP7 DSG3
ITGA6 POSTN MAGEA12 PERP CLCA2 CXCL12 CLIP1 SVIL DDX21 LPP CALML5 SRC MAGEA3 INAVA HSPB1 TAOK3 MFAP5 TXNIP IFI27 CA12 CYBA LAMB3 GOLM1 ADAMTS5 MACF1
NCOR2 FMO2 IMPA2 PRNP CDA MX1 EGR1 TRIM29 SPINK5 TRIM16 IL36G CTSZ PTCH1 AKAP8 SERPINB3 ZFP36L2 PSCA ADAM10 MTMR11 VNN1 ISG15 KYNU TGFBR3 MYH11 NRCAM
GREB1 MMP1 RAB25 SYNE3 SERPINA3 ABLIM1 FCGBP MICAL1 P2RX4 IVL MSX1 S100A8 COQ8A MSRB2 DLST PROCR TRAF3IP2 EEIG1 TMCC1 KRT1 ABCG2 AHNAK EHBP1 LYPD3 CXCL5
FNDC3B HSPA1A GNA11 INSR TTC39A ZFP36 NCAM1 SORBS1 MAPKAPK2 FMO1 BTG2 TARBP1 SASH1 AACS ADGRE5 RABEP2 SETD5 WNT4 CHD9 CHST11 PIM1 NEBL PRAME AREG PALLD
TRIM44 CTSE AKAP12 DSG1 MYOF CHRDL1 SERPINB7 IL27RA UBR5 MAP7 ECPAS VLDLR TMEM255A ACADVL UBASH3A GCNT3 IRF8 YBX3 ZNF185 MYO1E HNRNPAB KLK13 TP63 PRKCA BTG1
IFI16 STON1 KLK11 TNFAIP3 OXTR EDN3 RASA4 KRT13 TM4SF20 DSC2 DCHS1 HACD1 MGP KLC1 USP9X ALDH3A1 COL4A6 CDKN1A PLD1 COL9A3 KIF1C PBX1 TIMP4 PSMD11 ASAP2
MTUS1 MYO5A AFG3L2 TCN1 CASK SAMHD1 NID1 NOP16 NT5E CDH3 TRPM4 TNNC1 BLNK REV3L CALML3 CCT3 CSNK1E PUM1 SYNM SLURP1 TMPRSS11E NPM1 FOSB TWF2 SMTN
EIF4B RIN2 PRPF8 HERC6 MMP12 EDF1 FAM50A PDE8B EPS8L2 TNS3 LEFTY1 PCNT AP1S2 CRYAB TGM2 RPH3AL CRCT1 COL4A2 RBMS1 AHCYL1 STK10 POLDIP2 PHIP USP13
